Organism: Homo sapiens
Source: Harmonizome dataset Tahoe Therapeutics Tahoe 100M Perturbation Atlas
Set type: drug perturbation
Association: gene-drug perturbation associations by differential expression of gene following drug perturbation
Measurement: gene expression by RNA-seq

Increased expression (100):
- GBE1 (1,4-alpha-glucan branching enzyme 1)
- PDE10A (phosphodiesterase 10A)
- DST (dystonin)
- ASPH (aspartate beta-hydroxylase)
- PDLIM5 (PDZ and LIM domain 5)
- PM20D1 (peptidase M20 domain containing 1)
- EFNA5 (ephrin A5)
- MYOF (myoferlin)
- COL8A1 (collagen type VIII alpha 1 chain)
- ATP2B1 (ATPase plasma membrane Ca2+ transporting 1)
- HSP90AA1 (heat shock protein 90 alpha family class A member 1)
- TRIO (trio Rho guanine nucleotide exchange factor)
- KYNU (kynureninase)
- PDE4D (phosphodiesterase 4D)
- HERC4 (HECT and RLD domain containing E3 ubiquitin protein ligase 4)
- ESYT2 (extended synaptotagmin 2)
- SAMD4A (sterile alpha motif domain containing 4A)
- ABL2 (ABL proto-oncogene 2, non-receptor tyrosine kinase)
- EXT1 (exostosin glycosyltransferase 1)
- CDH11 (cadherin 11)
- INTS6 (integrator complex subunit 6)
- ELL2 (elongation factor for RNA polymerase II 2)
- LIMCH1 (LIM and calponin homology domains 1)
- VCL (vinculin)
- CRIM1 (cysteine rich transmembrane BMP regulator 1)
- SRGAP1 (SLIT-ROBO Rho GTPase activating protein 1)
- IGFBP3 (insulin like growth factor binding protein 3)
- HSPD1 (heat shock protein family D (Hsp60) member 1)
- SOD2 (superoxide dismutase 2)
- AGTPBP1 (ATP/GTP binding carboxypeptidase 1)
- FNDC3B (fibronectin type III domain containing 3B)
- GPC6 (glypican 6)
- BIRC6 (baculoviral IAP repeat containing 6)
- ERO1A (endoplasmic reticulum oxidoreductase 1 alpha)
- ANKRD17 (ankyrin repeat domain 17)
- LDHA (lactate dehydrogenase A)
- PTEN (phosphatase and tensin homolog)
- HSP90AB1 (heat shock protein 90 alpha family class B member 1)
- ZSWIM6 (zinc finger SWIM-type containing 6)
- MGAT5 (alpha-1,6-mannosylglycoprotein 6-beta-N-acetylglucosaminyltransferase)
- SMOC1 (SPARC related modular calcium binding 1)
- GRAMD1B (GRAM domain containing 1B)
- NBAS (NBAS subunit of NRZ tethering complex)
- DYNC1H1 (dynein cytoplasmic 1 heavy chain 1)
- CTIF (cap binding complex dependent translation initiation factor)
- CD109 (CD109 molecule)
- GALNT2 (polypeptide N-acetylgalactosaminyltransferase 2)
- ZNF638 (zinc finger protein 638)
- CLTC (clathrin heavy chain)
- ARIH1 (ariadne RBR E3 ubiquitin protein ligase 1)
- GPHN (gephyrin)
- PCBP2 (poly(rC) binding protein 2)
- GPRC5A (G protein-coupled receptor class C group 5 member A)
- ASCC3 (activating signal cointegrator 1 complex subunit 3)
- CARD16 (caspase recruitment domain family member 16)
- COL4A6 (collagen type IV alpha 6 chain)
- CTBP2 (C-terminal binding protein 2)
- P3H2 (prolyl 3-hydroxylase 2)
- MAN2A1 (mannosidase alpha class 2A member 1)
- CNOT1 (CCR4-NOT transcription complex subunit 1)
- USP9X (ubiquitin specific peptidase 9 X-linked)
- EEF1A1 (eukaryotic translation elongation factor 1 alpha 1)
- FNIP1 (folliculin interacting protein 1)
- ANXA2 (annexin A2)
- ATXN1 (ataxin 1)
- LRPPRC (leucine rich pentatricopeptide repeat containing)
- CREB3L2 (cAMP responsive element binding protein 3 like 2)
- HSPA8 (heat shock protein family A (Hsp70) member 8)
- PRELID2 (PRELI domain containing 2)
- ERC1 (ELKS/RAB6-interacting/CAST family member 1)
- MBD5 (methyl-CpG binding domain protein 5)
- EPB41L3 (erythrocyte membrane protein band 4.1 like 3)
- ENAH (ENAH actin regulator)
- COPA (coat protein complex I subunit alpha)
- SEC31A (SEC31 homolog A, COPII component)
- USP34 (ubiquitin specific peptidase 34)
- SMAD2 (SMAD family member 2)
- GFPT1 (glutamine--fructose-6-phosphate transaminase 1)
- MCTP1 (multiple C2 and transmembrane domain containing 1)
- PRRC2C (proline rich coiled-coil 2C)
- MORF4L2 (mortality factor 4 like 2)
- FLRT2 (fibronectin leucine rich transmembrane protein 2)
- AP3B1 (adaptor related protein complex 3 subunit beta 1)
- STRN3 (striatin 3)
- HSPA5 (heat shock protein family A (Hsp70) member 5)
- HSPA9 (heat shock protein family A (Hsp70) member 9)
- ALCAM (activated leukocyte cell adhesion molecule)
- HNRNPC (heterogeneous nuclear ribonucleoprotein C)
- NF1 (neurofibromin 1)
- TGFBR1 (transforming growth factor beta receptor 1)
- GSK3B (glycogen synthase kinase 3 beta)
- DNER (delta/notch like EGF repeat containing)
- ATP1B3 (ATPase Na+/K+ transporting subunit beta 3)
- ADARB1 (adenosine deaminase RNA specific B1)
- HIVEP2 (HIVEP zinc finger 2)
- PTK2 (protein tyrosine kinase 2)
- SH3KBP1 (SH3 domain containing kinase binding protein 1)
- CREB5 (cAMP responsive element binding protein 5)
- WDFY2 (WD repeat and FYVE domain containing 2)
- SCFD1 (sec1 family domain containing 1)

Decreased expression (100):
CD55 VIM TPT1 CYP1B1 FN1 TMSB10 NALF1 PITPNC1 PTMA RPLP1 RPS6 S100A6 SOX4 RPL31 CTSL RPL35A ADAMTS6 RPS12 RPS8 PLCB1 RPS24 HLA-B RPS19 RPL26 RPS27A
RPL19 RPL36A STC1 SERPINE2 RPL9 RPS29 GNAS SPOCK1 RPL37A RPS13 KIAA0825 PCBP3 RPS3 RPL37 FTL RPL12 SEMA3A RPL38 DPP10 HLA-A RPL36 RTN1 TBXT INHBA TMSB4X
RPS14 RPLP0 RPLP2 RPL11 RPS27 ITGA2 RPL13A RPL23 RPS16 FOXC1 RPS21 NUCKS1 RPL39 TPM4 RPS23 RPS25 OASL SMYD3 SLC16A6 RPH3AL WSB1 SLC7A2 RPL34 THSD4 RPL7A
CRLF2 RPS17 B2M RPL27A MT2A CHL1 ZMYND8 CCDC68 TM4SF1 BASP1 ERC2 PDE3A S100A10 BCAS3 TGFBI PYGL TIMP1 SRGN RPL8 TFPI2 LAMB1 KTN1 STEAP1B IL6 MAP3K20

Gene list: Pemigatinib_NCI-H460
Pemigatinib perturbation in NCI-H460 cell line (Tahoe Therapeutics)
